Organism: Homo sapiens
Source: Harmonizome dataset NIBR DRUG-seq U2OS MoA Box Gene Expression Profiles
Set type: drug perturbation
Association: gene-drug perturbation associations by differential expression of gene following drug perturbation
Measurement: gene expression by RNA-seq

Increased expression (2):
RPS17, FAU

Decreased expression (2):
- SERPINE2 (serpin family E member 2)
- CENPE (centromere protein E)

Gene set: AC-90-GY03_0.1uM
Dose=0.1uM (Novartis)
